WT1
Homo sapiens, Harmonizome dataset CM4AI KOLF21J CRISPRi Gene Perturbation Atlas

Wilms tumor 1. This gene encodes a transcription factor that contains four zinc-finger motifs at the C-terminus and a proline/glutamine-rich DNA-binding domain at the N-terminus. It has an essential role in the normal development of the urogenital system, and it is mutated in a small subset of patients with Wilms tumor. This gene exhibits complex tissue-specific and polymorphic imprinting pattern, with biallelic, and monoallelic expression from the maternal and paternal alleles in different tissues. Multiple transcript variants have been described. In several variants, there is evidence for the use of a non-AUG (CUG) translation initiation codon upstream of, and in-frame with the first AUG. Authors of PMID:7926762 also provide evidence that WT1 mRNA undergoes RNA editing in human and rat, and that this process is tissue-restricted and developmentally regulated. [provided by RefSeq, Mar 2015] (NCBI Entrez Gene Database, 7490)

Set type: gene perturbation
Association: gene-gene perturbation associations by differential expression of gene A following perturbation of gene B
Measurement: gene expression by RNA-seq

Increased expression (254):
CFAP276, TMEM217, GJB5, H4C14, IGF1, B3GALT2, ITK, CXCL2, GAGE10, CBFA2T3, P2RY13, FAM90A1, RANBP3L, SPI1, ABCC9, FAM107A, RGS8, DNAAF6, ACOT12, COPZ2, KLHL34, PCDHGB4, AZGP1, SPDYE4, LAPTM5,
TMPRSS11A, OR10A2, RAX, CYP2E1, ROBO4, PI16, SELPLG, LY86, SPAM1, CD5, CD1C, OR52H1, BSND, WT1, GJB3, CAPN14, SLC28A3, CELA1, SETSIP, ATOH8, GALR2, AIRE, VCX, GRP, MS4A15,
OR1L8, TDRD9, GFAP, SSMEM1, GPR26, GIMAP4, TNIP3, REN, TRPV6, OR13C4, GNAT3, CRYAA, TMEM273, TAF9B, CEACAM8, MIOX, ZNF441, ZNF705D, ARL14EPL, GATA3, SCEL, LTA, GPR85, KRT80, KRT86,
DUSP29, SPATA46, CABCOCO1, TMEM35A, LORICRIN, GASK1B, TMEM275, SQOR, DEFB108B, VN1R1, GPR132, C7, CCR3, SLC35D3, FOXD1, FOXD4, IL36G, RGS9BP, CD300E, MEOX1, HBA2, NRN1, TSSK4, DMP1, ERVFRD-1,
KCNT1, AWAT2, C1orf162, OR11A1, CYP3A4, OR2AT4, LDHAL6B, CBLN3, ANXA13, C3orf80, CCDC116, SLC52A1, LALBA, KRT15, SMYD1, HSPB7, RGCC, KIF4B, CCL25, COL6A5, EGR3, CROCC2, PLGLB2, SVOP, VNN2,
NUTM2F, IL9R, GH1, OR14A16, TBPL2, TEKT1, GOLGA6B, SLC6A13, KAZALD1, ODF4, BAHCC1, CYP2A6, NOX1, BTNL2, EHF, MUC19, ZNF541, KCNA6, OR56A3, PRR23A, TMEM132E, ZNF366, ISL1, ITGB7, APOL1,
SULT1E1, MZB1, TAS2R41, SRD5A2, SFTA2, TRAF3IP3, GPRC5D, OR51I2, SERPINB3, ZNF648, MROH2B, HPGDS, ICAM5, SPINT4, FGF3, NKX6-3, TGM7, CIB3, SPACA7, MAGEA10, LOC105378220, ABCA4, A1CF, KCNA2, TGM4,
ST18, EPHB3, KIAA1755, SH2D1A, TPPP2, ATXN2, EXD3, TTLL10, CD38, NT5C3A, ECEL1, IFT74, ZC3HC1, WBP4, LAPTM4B, ASF1B, CLC, AEBP2, FBXL15, SNRPB, TMEM54, ZNF827, SNX15, ZNF568, MTBP,
DPPA3, ZNF778, THG1L, MIF4GD, LBP, RNF222, DCAF12L2, CD86, TBC1D28, CDO1, TRIM73, ABCC10, ASAP3, SNW1, LAMA2, PIGZ, EOMES, OTX2, CATSPER3, PLA2G12A, ATP8A1, ZCCHC2, BORCS8, ASXL1, ZNF302,
CPSF4, HGH1, AK1, NUP214, UCHL5, HMGN1, ALG12, DHDDS, SCNN1G, CLEC4A, RBM44, ZEB2, SERPINE3, LILRB3, EMID1, HMCN1, FBH1, CARM1, CDK4, ZNF765, CEP85L, MERTK, CPPED1, NABP1, DDB1,
ZNFX1, MMUT, RRP1, MESD

Decreased expression (119):
ROM1, H3C14, CBY3, BTN3A1, SPTLC3, STARD5, BRINP2, SLC15A5, C5AR2, SH2D6, PCDHGB1, ARGFX, SLCO1C1, CPLX1, BFSP2, LRRIQ4, SOST, TMEM184A, ADRA1D, PSCA, KCNE1, LYST, CRB1, IL40, SLC31A2,
TMEM235, ABHD15, SPATA22, SPEF1, TMPRSS7, TRPC7, FAR1, SPMIP9, NPAP1, DNAJC5G, KRT222, GCOM1, UPK3A, ADRA2A, C3AR1, CDK5RAP1, ACLY, TNS3, PPP1R42, RRP1B, GPRASP2, TRIM38, PPARGC1B, MTHFD2, JDP2,
NEB, ST6GAL1, NELFA, RAB17, FARS2, PRKACB, PER3, SLC35F2, TNIK, TPM3, GPSM3, ZNF594, ANOS1, DNAJA4, HSD17B1, CNTN1, MATCAP2, WDR27, ORAI2, RAB36, CTF1, MXRA5, C17orf114, EBF3, CFAP119,
PROB1, ZP3, HIGD1A, ZNF668, PRPF39, SRP72, PRKAB2, ASPM, HPS5, ALDH7A1, IL2RB, MMP28, SGCG, PLPPR3, MYRIP, C1GALT1C1, MCTS1, HECTD4, ZCCHC7, RNF207, PLAC8, TCIRG1, REXO2, PATL1, USP21,
GPHN, TMEFF1, BBS10, TMEM121B, SLC26A6, EMC9, SIRPA, TEAD1, SPRTN, ZNRF2, RAB3B, BTBD9, RPL34, PLCH1, SEMA7A, THAP4, CCDC102A, FIRRM, CPNE3
